CPC008 PC3 24H-ncgc00182913-03-10.0
Homo sapiens, Enrichr library LINCS L1000 Chem Pert

Set type: genes differentially expressed after treatment with a drug or compound
Resource: https://clue.io/

Up-regulated or higher (51):
GOSR1 ABCE1 XPNPEP3 ATP9A BCS1L DDX60 PTPRF NRF1 CACNA1I CDC14B PODNL1 GPRASP3 HRH3 CD8B NPRL2 TM9SF3 RHOV SPINK2 FGF8 HAX1 PLPBP GYS1 DGCR6L ANGEL2 RPL18
CNNM3 AKAP9 HPCAL4 ATXN2L AFM IFT122 PRPF18 HEMK1 CAMSAP2 ANXA2P1 FMO3 ADAMTS2 BMP3 ATP2B2 CD86 PSEN1 IFT81 PPP1R17 VPS26C ACO2 PAPPA2 ASMT PPIG BTBD7 AHNAK
MYO1F

Down-regulated or lower (31):
APMAP, ASPH, BIRC5, CDC14B, CEND1, CIB2, COL4A3, CUL9, DNASE2, ERAL1, FBLN5, GZMM, HUWE1, KDM4C, KXD1, MAP2K2, MEIS3P1, MTMR7, NBR1, NCR3, NEU2, NOX4, ODR4, OR10J1, P4HA2,
PSMB1, RALBP1, RFC2, RRN3, SLC19A4P, WASHC3
